Organism: Homo sapiens
Source: Harmonizome dataset LINCS L1000 CMAP Signatures of Differentially Expressed Genes for Small Molecules
Set type: small molecule perturbation
Association: gene-small molecule associations by differential expression of gene following small molecule perturbation
Measurement: gene expression by L1000 assay

Increased expression (266):
LBH, VWA5A, PEG10, ULK1, CTH, CDKN1A, IGHM, OLFML2B, TPP1, RBP4, OSBPL2, MSRB1, FOS, DNAJB4, LPIN1, STK38L, SERINC1, EGR1, FZD7, SNHG32, SELENOP, CD163, HBP1, RB1CC1, PRUNE1,
FADS2, H4C8, TUBB2B, NCF2, ALDOC, MIR22HG, ZNF292, NEU1, ATP6V0E1, TALDO1, DUSP3, EFNB2, DNAJC6, IDS, HSPA1A, EMC3, GULP1, SEPHS2, RLF, YPEL5, ABCA1, HERPUD1, SCGB1A1, GOLPH3L, UCHL1,
CARS1, HSPB8, OSER1, ARID4B, RETREG2, EPM2AIP1, EAPP, PTN, PSAP, FADS1, STAB1, CALCOCO1, CPE, TSC22D3, MAP1LC3B, KDM5A, SIK3, DAB2, SARAF, RRAGD, MLLT11, CHMP1B, PIK3IP1, UBXN4, UBR2,
AKAP9, BNIP3L, EIF2AK3, GADD45A, AKR1C2, LYZ, NOSIP, BCL2L13, PIK3C2A, FCGR2B, KLHL24, TXNIP, ARHGAP5, HTATIP2, ACKR3, PBXIP1, TFE3, DNAJB9, KLF4, CXCL13, GABARAPL1, HSPBAP1, AIM2, NCF4, ALDH2,
YIPF6, RYBP, PHF1, CYB5R1, AKR1C1, LGALS8, P4HA1, TFDP2, PIP, CALCOCO2, CRISPLD2, KLHL21, TUFT1, UCP2, GEM, ZIC1, NEBL, BLVRB, RNF11, CBR3, CARMIL1, NEDD4L, ATP2B1, ASNS, DRC9,
FAM13B, RTN3, ERBB4, ENPP1, TBX3, WIPI2, ATP1B1, RIT1, H3C10, FABP4, CD14, 1060P11.3, PPP1R15A, TMEM45A, SMPD1, FOXC1, MXI1, CD55, CYLD, ARFIP2, GOLGB1, TM7SF2, HBB, CHAC1, AKR1B10,
FAM117A, GLRX, ATP6V1G1, ISG20, GPX3, SNX11, EPHB2, GPATCH8, FEM1C, BTG1, SOX9, ATG2A, SCRG1, OGA, PLPP3, SPTLC2, RRAGC, ANKRD12, CADM1, IST1, COL2A1, CLU, ARMCX3, GPR137B, MTCH1,
KDM2A, XBP1, MCOLN1, TUBB2A, KIF2C, ZNF394, DNAJB2, ABHD4, IFRD1, PPM1A, LEF1, CCPG1, AP1G1, WIPI1, KDELR3, CD36, FOLR1, WBP2, PGGHG, DDIT3, TMEM41B, HMGCS1, FOSL2, ZNF91, HSPA6,
MSMO1, H2BC12, HSPA2, FCER1G, RNMT, P4HA2, H1-2, ME1, S100P, GADD45B, BAMBI, CDKN1C, COXFA4L2, COL11A1, CTSA, F13A1, ODAM, PRKCI, SLC7A11, RIOK3, VWF, DYNC1LI2, USP47, SAT1, CDK19,
HMOX1, BSDC1, SCD, CRYAB, IL1R2, DUSP1, RNF13, LIN37, ENO2, IFI27, SQSTM1, FRS2, TMEM59, IKZF1, ARG1, CHIC2, KDM3A, H2AC6, NUPR1, SULT1A1, QPRT, CCNG2, NIBAN1, AP5Z1, AIF1,
ATP6V1E1, MAP1B, FABP7, SLC2A1, UBXN7, MBNL2, GLA, NPC1, TFPI, CLGN, SH3BGR, SEC24A, RAD9A, ATF3, APPBP2, SC5D

Decreased expression (214):
TRIP13, COTL1, CDK4, MCM7, MAD2L1, SNRPA, DHFR, STMN1, CAV1, HNRNPAB, SRI, AREG, PAICS, MCM4, DPYD, MCM5, SLC16A3, CEP55, FXYD5, LMNB1, CAV2, MTERF3, MET, FERMT1, GINS1,
TUBB6, ANPEP, LY6E, FBL, DUT, DSCC1, ADSL, FOXM1, HMGA2, GART, VIM, TGFBR2, MELK, PRPF4, SRSF6, MRPL15, EIF1AX, FST, NPM1, MALL, C1QBP, NETO2, TACSTD2, ANP32A, TYMS,
TRIM14, RANBP1, PSPH, KRT7, PTGDS, TMX1, SERPINE2, TFPI2, ENOSF1, SYNCRIP, S100A10, SEPTIN11, KIF20A, FABP5, RFC3, HMGB1, CALD1, CTPS1, ID1, PRKDC, FGFR3, HES1, LMNB2, CDC20, CSE1L,
NME1, ENC1, ABCE1, CCL20, TMEM158, FEN1, KANK1, NHP2, MMP7, CCNA2, SKP2, HOPX, PCNA, MKI67, MRPL12, IL1B, MYC, TOP2A, EREG, AURKA, GRIA2, DLK1, POSTN, H4C3, PSMG1,
CCNF, CA12, MPZL2, TMPO, CCND2, TPX2, NPM3, SPARC, HNRNPF, TUSC3, FAM3C, IGFBP7, ICMT, PCLAF, PTMA, FAM120A, FJX1, POLE2, CKS2, KPNA2, CDC25B, BOP1, SRSF7, CDH3, CCNB2,
TFDP1, IL1RAP, PLAT, SIGMAR1, BIRC5, IL1RN, LSM6, KRT81, LAMB1, PUS7, SNAI2, ZWINT, MYOF, LYPLA1, RRM2, CD44, CDCA3, MCM2, CENPA, AKR7A2, SERPINE1, SSRP1, CDK1, SUV39H1, LUM,
PHLDA1, PLK1, SLC25A15, STOML2, ESPL1, MTHFD1, CKS1B, SFRP1, PLAC8, RRP1B, SNRPE, OLFM4, RUVBL1, MCM6, PGM1, SDC1, LDHB, IMP3, BLMH, THBS1, NOLC1, SRSF1, ERLIN1, TRAP1, LIG1,
ALDH1A3, SMC1A, CAD, POLR2I, ARHGDIB, PDE4B, CPOX, TIMM13, AKT3, GINS2, CXCL1, KIF4A, RRS1, SUCLG2, MCM3, IPO5, NEK2, IMPDH2, EFEMP1, EIF5A, SHCBP1, ITGA6, NT5E, TIMM9, PFKP,
JADE2, GGCT, GTSE1, TUBB, CCND1, CDK2, ATP5F1D, UBE2C, COL4A6, KIF14, ILF3, DLGAP5, SRM, BUB1

Gene set: BRD-K88378636_withaferin-a_MCF10A_24_h_3.33_um
